# ATM knockdown 96h A375

Organism: Homo sapiens
Source: Enrichr library L1000 Kinase and GPCR Perturbations
Set type: genes differentially expressed after knockdown, knockout, mutation or overexpression of the named gene
Resource: https://clue.io/

Up-regulated or higher (300):
GABRR2, BBS7, ULK4, GRID2, TAAR5, NPHP1, KCNIP2, OCLM, PCDHGA1, PTHLH, GCKR, BIN3-IT1, LINC01587, PRKCH, IL12RB1, RFX3, RUBCN, PDGFB, CST8, RBM19, TGFB2, PRKN, ZZEF1, SLC17A6, DRD5,
LY6G6E, ELK4, MYCNOS, VEZT, ZNF154, SLC23A2, GAS8-AS1, SH2D1A, ALX4, CSN2, BAIAP2L2, LGALS3, MVP, MGP, CAPZA1, CCT5, PLA2G4A, LRCH1, ANAPC10, B3GALT4, LOC220077, HECW1, PFKFB2, IFT54, RGS7,
TRPC3, DIAPH2-AS1, ATP8B2, ZNF10, CRYBG2, FCN3, HNF1A, HNF4A, SUGP1, DRG2, NOL7, ABCC5, GCNT4, AFF2, MAGOHB, CEP104, GTF2H3, GTF2E2, BCL2, RBM48, CACNG5, FAM204A, B9D1, KIAA0319, ADAM22,
TNP2, FBXO11, NT5M, SCARB1, TPT1, GPATCH8, MOS, RREB1, CLCA4, BAZ2B, ANKRD34C, SOX1, SOBP, PLCB3, ITSN2, ARID1A, AGTR2, SLC2A4, GABRA4, LOC257152, ST7L, URB1, DSCR4, H1-6, ACTL7B,
PAK5, PRDM9, POLM, LRP3, CAPN10, RAB7A, SHANK2, KCNC1, HIF1A, MEAK7, FETUB, LOC730227, MGC2752, RBM39, PLAAT1, BUB1B, PHEX, ERCC2, MYBBP1A, RTEL1, RPGR, LSM14A, GPR75, ERMAP, RNF40,
SPPL2B, INPP5J, KDM4C, OR2H1, TRMT2A, ARHGEF38, IL5RA, GPR37L1, CASP9, PRR34, IL17A, DECR1, MEF2D, AURKB, ZNF76, PRRC2A, SLC38A7, MYCT1, CYP11B2, GNAO1, TIPRL, DYNC2H1, CCDC9, ZNF446, RGS3,
KATNIP, PDZD7, CLOCK, RAG2, ZKSCAN5, MC5R, ZBBX, ZNF335, LRRC49, SLC30A5, VPS54, CHPF2, NCLN, LAMC2, GTF3C5, ZC3H7B, MAP3K9, DOCK5, MTRF1L, TAAR2, SPTLC2, SLC25A16, FAM106A, EN1, GRM1,
SUPT5H, ETV3, GPR68, SETDB1, SRCAP, ZNF529, RIMS2, CEACAM4, CACNA1C, BRAP, RRP12, KPNA5, ZNF669, FAM66D, ERC1, OR6A2, LMAN2, CASP4, KCND3, PHF14, NLGN1, IER3IP1, FLI1, TMEM120B, SQOR,
MIA2, MCF2, ELAC2, SLC8A1, NOP14-AS1, P4HTM, FOXN3-AS2, OGDHL, NPY4R, PVT1, SCAND2P, ZNF215, LRIT1, TRPM1, SUPT7L, KIAA1654, SMAP1, MFSD11, TP53AIP1, MRPS12, ATN1, CXXC1, CUL4A, DDX47, EGR1,
TSC22D2, MAP3K20, ECSIT, GEMIN8, CYRIB, OR10H1, PUS7L, RPL37, ANKRD12, CSN1S1, NOL10, FAM13C, ZNF205-AS1, DESI1, LINC00574, SPCS3, KRTAP2-4, ANKH, TRPA1, KRTAP1-1, SNCB, PKDREJ, DEPDC5, ADGRE3, PFN1,
EGF, SLC43A1, ARFGEF2, DOCK6, FBXW10B, KRT33B, PRPS1L1, CLN8, OVOL2, MEOX2, RECK, SPAM1, ATP1A3, RXFP3, CTIF, METTL4, ABL1, OR1E1, TRPC2, SLC12A6, HOOK2, RMND5B, CFAP43, GHRH, UBE2D3,
DHODH, FSCN2, OR2F1, OR7A10, KCNMB3, CDK17, SLC5A12, POU3F3, PRODH, SGTA, FGFR2, FRAS1, ME2, PRO2012, KLHL18, GALR2, MTHFD2, GAD2, AXIN1, ZNF675, TCF20, FAM114A2, CHRNE, PSG11, GCAT

Down-regulated or lower (300):
PHGDH, BORCS6, KRT35, ZP2, BCL2L14, RPSA, ZBTB14, TNFRSF21, CENPI, KCND1, NECTIN1, CDK2, GPRIN2, KIR3DX1, FASLG, ABI2, HTR1D, NPPA, NIN, LFNG, STEAP4, AKIRIN2-AS1, OTULINL, RPA2, MAP6D1,
ERCC6L, DIPK1A, ROCK2, ZNF200, KRTAP5-9, THTPA, OXA1L, PNLIPRP1, DEFA4, PRKAA2, LOC100131298, PEG10, SMIM8, GUCA1B, FOXH1, GDE1, MEN1, BEND5, PAK6, TRIM17, BUB1, CCR4, MCM2, SLC4A7, PIMREG,
PIAS1, TFDP1, XYLB, DEDD, ASAP3, RPS4X, CD58, NUP85, KIF5C, GRK4, TOM1L1, TBR1, PCSK6, HFE, MKRN3, CHAF1B, CHAF1A, HMGCS1, POLD1, MDM4, PMS2P1, CHPF, PRUNE1, RBM34, GPR137,
DDIT4, GAPDH, TMPRSS4, ATXN2L, KNL1, PARVA, RFC2, ERVMER34-1, ZNF484, STYXL1, SRSF1, RBMX, SMUG1, GIPR, RFPL2, SDHA, NPTXR, AP4S1, ZNF33B, LHPP, CALM1, LTB4R2, ATAD5, SNX24, PSMB6,
CLCN5, ADAM17, GAS2L1, AOC4P, ZNF41, ERMP1, AKAP5, CCDC85B, PLCH1, LDHAL6B, ARR3, RMI1, CACNA1S, RECQL4, AZGP1, HTRA2, CENPS, AVL9, KLF12, PEAK1, GCNT2, ANKMY1, OTUD7B, RPS15, RPL7A,
SLC37A4, NUP88, CCDC198, EIF3J, NSL1, DUSP3, IFNA6, LUZP4, DCX, FNDC8, CPS1-IT1, LIMD1, RPS2, RBP3, ARFRP1, COTL1, DNM1, IGF1R, MCHR1, WDR48, ZCCHC4, EHMT1, ASPHD1, PSMC5, UCP3,
PSMD7, CPA1, OSBPL10, CSDE1, ZNF174, DOC2B, GOSR1, BIRC5, ZMIZ1, PREX2, LSG1, PIK3CD, TRAFD1, RPS19, LAT2, CCDC28B, BRD7P3, SUPT4H1, PIK3C2G, MAPKAPK3, RCE1, CSTF2, RETSAT, COQ8A, CDC25C,
CLDN14, ONECUT1, UNC5C, RPS10, AAAS, AURKA, ZNHIT2, EOLA2, PXDN, ELP6, ARNT2, PDS5A, H2AX, NCAPD3, CDC20, ASIC1, COL19A1, SUV39H1, RFC4, CDC27, IKZF4, SECTM1, SLC22A6, TP53BP2, EPHX3,
NUP54, GJC2, TFAP4, TMEM209, SCLY, IFNA10, FSHR, TK1, NDUFA9, NSUN5P2, SMTN, PGLYRP1, ANP32CP, NEK2, ZNF518A, SERGEF, RPL39L, SLC16A5, CEP295, HABP4, CDK5, ASPH, SNRNP200, RPL12, GP1BA,
FOXL1, FAM182B, IKZF2, ELF2, PLA2G2E, CABP1, NPTX2, LOC100129250, ADAM20, HJURP, RPL18, SIGLEC8, NR2F6, EEF1G, SHB, EXT1, CLPS, ERN2, RPLP0, HOXB3, RPL3, C14orf93, EDDM3A, SCNN1G, RFC3,
CAMK4, PDLIM4, PGRMC1, FGF3, MTA2, CYP2A13, CAPN1, EIF4EBP1, TRGV5, IGLV6-57, TMEM80, CPLX2, UPF3B, C2orf42, SMAD5, CTCF, CACNG1, FOXC2, IFT38, SLC13A2, CCNK, HIRIP3, F12, CLCN3, RRM2,
SPOCK1, POLDIP3, LBX1, IGH, CDKL5, GTF2A2, SH3BP1, H2BC15, TAB1, PCNA, CSF2, USH2A, MMADHC, FNDC11, ZNF197, CDY1, MKS1, ABRAXAS2, PIGV, LRRC42, WRNIP1, MRAS, CCNF, CBX8, GNAT1
